Gene set: CRCGN015_HEPG2_48H:M17
Species: Homo sapiens
Database: Harmonizome dataset Carcinogenome Chemical Perturbation Carcinogenicity Signatures
Description: cadmium chloride 33.43 um perturbation at 48 h in HEPG2 (Carcinogenome)
Set type: small molecule perturbation
Association: gene-small molecule perturbation associations by differential expression of gene following small molecule perturbation
Measurement: gene expression by L1000 assay

Increased expression (1000):
LDHB, PIK3CA, CNGA1, PRR15L, CAV1, EDN1, TRIM13, PPP1R13B, CDCP1, SQOR, ZNF467, CHAC1, AP4M1, HDGFL3, ICAM5, CLEC5A, PRSS23, GHRH, B3GALT5, ACVRL1, PPOX, LDOC1, PRSS16, SH3TC2, PFKM,
SLFN12, CRYBA4, FAM90A1, CACNB3, PRDM12, KCNC4, UBE2L6, DNAI4, CA7, LIN37, MCTP1, CHRNA6, NOX4, ZFPM2, ARL4C, PALM, RLN2, TP73, ZNF215, AMIGO2, FRMPD4, PIK3R5, RPS6KA6, RASL10A, PTPRN,
FUT1, ZNF415, TLR8, THEMIS2, TUBB6, FABP6, VTCN1, APOL5, IL1B, PRKAG2, CHST4, VENTX, ST7L, CAPN1, KCNA1, INPP4B, CACNG3, FFAR3, SRI, GPRC5D, CALB2, GNA15, FCGR3B, BTBD8, TIMP2,
CD9, CD200R1, MARCHF1, CTBP2, INSL5, H2BC17, FHL2, ZNF350, MMRN2, SLC4A3, UPK1A, CRYBB1, FCAR, PRKN, TLR4, CXCR4, FGF5, CXCL2, FAM246A, AMPD1, AK5, CDKL1, FOLR3, STX4, CEP15,
FPR3, CRYGA, CAMK1D, CABP1, DGKI, MEAK7, EGF, KIAA0319, KCNE1, MAMLD1, FSD1, ZNF250, PRDM9, PRKAR2B, GPR63, TRNAU1AP, PLA2G2F, IAPP, JHY, CLDN7, CRYBA2, BZW2, MMP27, PGBD5, BFSP1,
GHR, FRMPD1, GIMAP6, CAB39L, DNAJC17, PSORS1C1, CASP5, SIGLEC9, CDC50B, TLR1, TNFRSF8, GRM7, TSC22D3, IL12RB1, CALHM2, CDADC1, UCHL3, KLRG1, DGKB, EML1, SERPINB2, RAPGEF4, HDAC9, SPATA7, MLLT11,
EMCN, PRKCE, RRAS, CLDN8, TACR3, EPS8L1, IL36R, FPR1, GNG11, CCDC33, ADGRL4, TCN2, TESK1, GMPR, STYK1, CCR2, FPR2, SLC7A4, EPHB1, GFRA4, TM6SF1, SARM1, EMILIN2, SERPINI2, TAS2R3,
ILF2, FEZF2, OVOL2, STIMATE, DRD5, CALY, GJA5, AJAP1, NEK11, NECAB2, FAABTP, INA, PPIL6, KISS1, NTRK1, HESX1, PCLO, CYP4B1, FKBPL, RUSC2, CALCR, IL1RAPL1, GBX2, IGFBP3, DUSP4,
BRME1, MSR1, ST18, NACAD, GUCY2F, PRRG2, KRT32, RSPH14, RHBDF1, MAP3K7CL, TNFAIP8L2-SCNM1, BAD, PARP8, TLR7, SOX18, COL5A2, FMNL3, HCN4, CCRL2, NVL, WNT6, SCN2A, TSPAN12, IPO13, SPINT1,
CRHBP, RIN2, SLC11A1, IFT56, DRD1, TRPC4, TPH1, OPTN, SPATA17, CCR3, ADIRF, UCP1, CTRC, MAGEC3, GPR75, HOXB8, POU6F2, TRPM2, ADAMTS1, LBX1, NPHP1, CELA2B, ALOX5, IMPG1, NOL3,
KLK1, ATRNL1, DOC2A, PEA15, CYB5R2, DNAJC28, ACTL6B, GPR132, RPS6KA2, CAV2, IQSEC2, C3AR1, KLK15, KIR3DL1, ZNF354A, LRRC49, SLITRK2, PHKG2, PAX4, TYW2, SCN3A, SATB1, DHRS9, ARMCX5-GPRASP2, BTC,
APOBR, ARHGAP22, MARK1, STXBP5L, IL25, CD101, UGT1A8, THSD4, ZBTB3, NCS1, MGAT4C, CCL7, KLK5, CHD9NB, IFT27, RUFY1, SSX1, SLC5A4, PCDHB8, CUBN, HPCAL4, CIAO3, HBD, DUSP11, PTPRT,
THBS3, PRKG1, PRSS50, TNNT1, GIMAP4, NHERF2, KCNJ14, PARM1, ANKRD6, GNAT2, OR10H3, RAB36, RXFP3, TFPT, FSHR, HOXD12, RIPK4, RTL8A, ZBED2, LGALS13, PILRA, ST8SIA2, TCEAL9, TULP2, OPN1MW3,
JCAD, HHLA1, HOXD3, DENND2D, UCHL1, RIMS1, EMX1, OR3A1, MYCT1, KCNJ4, DKK3, PITPNM3, TAGLN3, PROCR, ADAM11, GPR85, JPH3, SLC22A2, RPL39L, PPP1R16B, AIPL1, PNLIPRP1, CELA3B, INS, GPR68,
TAS2R1, ZFP36, SYNPO, CACNA1C, CFAP46, CYP17A1, B3GALT2, TRPC6, ADRA1B, SCRT1, ADAMTS12, SLC27A6, AFAP1, SORCS3, CHRM5, SCN3B, AGPAT4, PRR36, GNG3, EPN3, BAMBI, PDE12, IL1RAPL2, OR7A10, ADCYAP1,
AMH, NPBWR2, MC3R, SOX14, IL9, TMEM40, H4C7, RIMBP2, P2RX6, HPSE, SUPV3L1, ATOH1, LARP6, ARMC7, PTPRR, EHD2, GLI2, TMSB15C, ZFP2, COL6A3, WNT7A, ATG7, LILRA6, ENTREP2, TEF,
MAPK11, ANKS1B, PDE6B, DNAH6, MUC2, TAC4, HSFX2, RIMS3, ANGPTL4, ZNF155, KCNB2, CORO1A, ARL15, GABRA4, GJB5, TRIM68, PNKP, TRHR, ARHGAP15, MOCS1, MSI1, CDK5, BMP10, DUSP21, CLEC10A,
TLN2, EFNA4, RGS9BP, RAD21L1, KIAA0408, GJA9, ZNG1A, GJA4, GCG, MSH4, MBOAT7, SLC30A4, EHD4, MS4A12, TMEM158, JMJD4, PDYN, KCNJ1, TTYH1, QTMAN, GJA1, IL26, CHRM4, XCR1, TNFSF8,
LIN7B, INHBB, FCER1A, TIMP1, KCNH1, ZNF557, ARHGEF9, PHEX, AGTR2, CAMK4, MYH1, MYOF, SH3BP5, PLAAT2, PRMT8, BET1L, SLC24A4, CAPN9, H2BC6, KRTAP2-3, IRF6, FLNC, NPDC1, UPK2, DOT1L,
SSTR4, CLEC7A, SCARF1, BNC1, ZNF93, H1-2, P4HTM, TAB1, CD300C, YPEL5, DIPK2B, ST3GAL5, PGM5, DIRAS2, CLDN11, ARHGEF4, NPTX2, HTR6, H2BC12, RAB43, SMPDL3B, LILRB2, LOC100652777, GFOD2, ARMCX4,
SCN8A, PAPSS2, S1PR1, GABRG3, OR1A2, UFD1, LRAT, GPR15, FGF22, RBPJL, ZDHHC13, CRYBG2, ZNF682, DDX41, HTR1E, TRIM49B, CKS1B, INSRR, ADAM30, LEFTY1, ARMCX1, CDC42EP3, ARHGAP29, DNAI2, BSCL2,
COL1A2, PTPN21, VGLL1, SST, MARCHF2, NALF1, OR2J3, CMKLR2, KLHL4, OR2C1, B3GALT1, ADAMDEC1, CACNA1E, CCDC177, CYRIA, TEX11, HSPA1A, WWC1, SOCS2, FLII, FRRS1L, FCGR2B, SCN4A, VIM, PMAIP1,
TAX1BP3, CLCA4, CLXN, SIRPA, PLEKHG3, SLC2A4, CACNG2, PCDHGA11, ETV2, SEPTIN4, B3GALT4, GPC1, FOXB1, CMA1, MGAM2, TRIM46, DEFA4, CFAP43, NEUROG2, CPA1, HYI, FSCN2, RAI2, LRIT1, PTPRB,
TREH, LYPD1, OR2W1, LUM, GPC5, OMP, CA5B, KIR2DS2, CCL1, CDH9, FGD2, CNKSR2, TFDP2, RGCC, SARS1, GALNT8, RIPPLY2-CYB5R4, CD24, SPSB1, TEX13A, TRAIP, NRGN, CD86, ENTPD1, H2BC3,
INHBA, RND3, GRM5, DOC2B, STAT4, GLRA1, DOP1B, KCNMA1, FXYD5, MYH4, GRIN2B, NT5E, OPRD1, TDRKH, FBXL8, AP3M2, GPR173, PBOV1, ASIC2, PRKX, DYNC2H1, TPO, LRTM1, MCHR1, H3-4,
HTR4, OAZ2, DNAH2, LOC102723713, EPB41L4A, RHEX, ENTPD3, COL3A1, RECK, DNAJB5, PSMD2, MS4A2, ACE, PDCD1LG2, TLR3, TSHR, SLC1A7, HIGD1B, HCRTR1, SURF2, PKIA, ZNF749, GHSR, KCNS3, RERGL,
NME8, NMBR, RASAL1, PRKCH, FJX1, ZNF816, HTR2A, BPGM, GRIN2A, ZNF85, CELA2A, NRDE2, MLLT1, PPIAL4H, MLNR, PLA2G4A, HBE1, TOP6BL, NYX, DLGAP2, HSF1, STMN4, PLA2G2E, SLC17A5, USB1,
DOK3, GRM3, NPVF, PLEKHA8, EPHB6, GUCY2D, TNIP3, GRAMD1C, NOX3, CCDC87, QPCT, ULBP2, TMEM265, PTGS1, DSE, GK2, CHRM2, FRMD4B, RYR2, IFNA5, TCP10L, ETFDH, PRAMEF13, RADX, RHBDL1,
NCR1, ATP2B3, GP6, PTK2B, LINC02854, ANXA1, THBS2, NIT1, DIPK1A, EFHC2, SEPTIN5, GPRIN1, GP9, FOXD3, CD8A, AANAT, CLEC4E, STXBP1, NR5A1, SPTBN5, SCGB2A1, UBQLN2, CSRNP2, PDE9A, ABL2,
LYZL6, TAF13, BBS9, OCM2, WNT7B, FGF20, NCF2, CSN1S1, ZNF35, ACR, RAB6B, TUFT1, EVI2A, ADRB1, MYO3A, POM121L2, RTP4, VEGFC, NMUR1, TMEM143, GRIK3, BRSK2, CHD6, PLA2R1, ADAMTS5,
VPS16, S100A6, LILRB5, RNF25, UTF1, PCDH11X, NRXN3, WDR91, PLPPR4, CAMKV, HEYL, ST8SIA3, ATXN3L, PLA2G1B, GDF3, THRB, CMKLR1, LAMB4, KIR2DL4, LHCGR, USP29, ZBTB7C, PPP1R14D, EID1, HOMER3,
RASL11B, LRRN2, NOVA2, PACC1, KIRREL1, CCL2, LGALS12, SNAP91, BTG4, SLC18A1, AICDA, TRPC7, PLS1, ELMO3, IFNW1, TRIM49D2, LY6G6C, DPF1, SOX1, FOXL1, TERT, P3H2, LILRA5, SYT13, SLC5A12,
PGP, ABCC8, SPOCK3, SLC34A1, PSENEN, RASA3, MYH2, NME5, MTMR10, GABRB2, KIF24, ELMO1, IFNA16, ADGRF1, S1PR5, OR10J1, PTGER2, MMP24, CSNK1E, TMPRSS3, LRRC8B, PAX1, NIPSNAP3B, TEX12, TMEM109,
NPAP1, CCDC121, TRIM11, NOTCH4, KIF1A, NABP1, ABHD8, KCND1, CDK5R2, RGS20, STC1, MED22, DRC11, OTUD7B, CAMK1G, PACS1, CASS4, ZNF175, BRS3, CSDC2, KRT83, TNFRSF6B, SNAPC4, MAPK12, EMP1,
COL19A1, GCM2, CXCL11, EPHA5, CRELD2, HTR2C, LRRTM4, MLLT3, DOCK4, OAZ3, MX1, PLSCR3, GTPBP10, LRFN3, GLT8D2, PCSK2, NOTCH1, GLRA3, VSIG4, CELA3A, LIPE, FLAD1, ENPEP, NAGK, MMP24OS,
ZNF208, DEFA3, BACE2, CNTNAP3B, MNDA, HTATIP2, PARP11, H2AP, CYBB, DBN1, HAPLN2, ASIC3, GPR161, KLK10, DEFA5, ZNF221, PLPP2, SCGB1D2, SMIM40, REG1B, GPR176, GRIK4, P2RY4, GPR39, GIPR,
PTPN1, SLC7A7, TTLL7, EIF3G, EFNA2, ERCC1, WLS, PADI4, ELOA2, USH2A, OR2B2, NTN1, BACH2, AKT3, POU4F3, KLK8, DENND2A, RIMS2, TLL2, HDHD5, RFPL1, CLIC2, DGKA, ADCYAP1R1, TTC9,
CABP2, C5AR2, SCAMP5, RTN2, MUC1, MYF5, SLC22A13, GNLY, FGF3, MYH15, TRIM2, SPICE1, SLCO3A1, TAS2R8, KCNH6, TFAP2A, TPSAB1, PTTG2, TIGD6, ADAMTS8, PDE6C, SPIN2A, ITGB3, CHRNB4, MAP7D1,
PAQR5, TUBAL3, CXXC4, GUCY1B1, MOGAT3, SYP, OR11A1, RNASE12, FAAP20, A4GNT, TH, ANKRD37, ZNF701, ADAMTS6, SEMA4A, PTGDR2, OGFRL1, PLEK2, ZSCAN9, IL15RA, SYN3, PEX6, SLC6A5, ZNF835, TMEM204,
KCNJ16, IL23A, FOS, COPS6, KRT5, PIK3IP1, PPP1R1A, HSPB3, COLEC10, TSC22D1, TFAP2B, BFSP2, GUCA2B, CREB3L4, CAMK2A, TUBA4A, OR2F1, PELI1, TBX1, GCNT4, NXPE4, FRMD1, CDKN2A, ZNF613, MMP2

Decreased expression (1000):
RHOB, RPS4Y1, ALDH1A1, C5, APOH, APOA2, S100P, AHSG, CEBPA, NFIL3, ITIH2, APOB, APOA1, KDM3A, SERPINC1, AMBP, HPD, APOC3, SLC5A6, PYCR1, FBF1, GPC3, B4GAT1, ETFB, CPB2,
SEC23A, ORM2, PROM1, MTTP, C2CD5, AGMAT, TOMM70, ANKRD17, CASP7, MBNL3, NNT, SERPIND1, SERPINA10, ORM1, EML4, TOP2A, SLC17A9, SAA4, MCUR1, GALE, APOM, EZH2, SLC25A13, ALG8, SERPINA7,
SIAH2, ASPSCR1, NR0B2, SLC43A1, CLPX, MGST2, CCNA2, PIPOX, FGA, APOC1, LBR, A1CF, LYZ, RPS6KA3, GOLPH3, AKR7A2, FAM8A1, SEC31A, PEBP1, FGL1, PGC, PECR, ANXA5, APOE, TF,
SESN1, POLA1, FGG, SSUH2, SULT2A1, ODAM, FGB, GMDS, ABCG5, RBP4, PROS1, UQCR10, CIDEB, ZBTB11, IBTK, HLF, SNX5, AFG3L2, FDFT1, F7, SRP54, ZCCHC8, HMGCS1, FABP1, SOAT2,
PUM2, AKR1D1, PDLIM1, DDX5, CHKA, PRPF39, CAPN7, SMG8, A2M, RBM15, SULT1A2, GAS2, LRP5, ARGLU1, ITIH3, GNA11, SLC27A2, PCYT2, COCH, ACY1, RPS6KB1, SLC39A6, CYP27A1, FXN, ASGR1,
TM4SF5, C4BPB, DHCR7, NIPSNAP1, REV3L, ECD, SLC37A4, TMED7, CRLF1, ADI1, IGFBP1, SLC19A2, HMG20A, ATG9A, SERPINF2, LYSET, SCML1, NCOA4, ENOPH1, NCOA3, NUBPL, TIMM9, WAPL, TFB1M, USP8,
PCBD1, HNRNPDL, ASGR2, DUSP9, NHERF1, PJA2, UTP20, QPRT, RSAD1, RELN, CHPT1, LCAT, YTHDF1, PPM1D, CH25H, ELOVL2, UBP1, IDE, KRT10, MBL2, AKT1, YIF1A, IL17RB, SCAF8, PM20D1,
NPIPB5, ABCC2, RPN2, IST1, PLOD1, ERBB3, NUP210, AK4, ANG, CPVL, MAT1A, AXIN1, DHX29, BCLAF1, GAA, SSR1, MRGBP, VKORC1, MAGEF1, ARL5A, PAAF1, ARID4A, ATMIN, ANKRD10, STX17,
GCSH, RAB4A, CSE1L, IQGAP2, ADH5, NLRP4, CNNM3, DCXR, PSMG1, DHRS11, NEMF, SERPINA3, DHRS2, APOC2, THAP11, SEC24A, WDR33, DONSON, RNMT, OTUD3, NAGPA, CLDN15, ACBD3, CD99, PNPLA3,
PRC1, STX16, ZNF556, GID8, SAC3D1, ZDHHC6, SKIC2, DAZAP1, ACSS3, RPS15A, THAP12, CKAP5, GPATCH8, NPR2, BST2, COMMD3-BMI1, MSMO1, NEK9, CCL16, PLAC8, ABCE1, YTHDC1, GCNT1, SCFD1, COL9A3,
ANP32B, ELF2, FOXRED2, CNRIP1, KIF5B, NARS2, SACM1L, TPX2, CYTH1, SEPHS2, FKBP3, NT5C, CTSH, HACD2, CPNE2, RNASE4, SS18L1, APPL2, ABCB6, KDELR2, PNN, NIP7, VIL1, UCKL1, RCOR1,
SREK1, SPTSSA, ACBD4, HNMT, SLC25A2, CNDP2, USP1, SPOP, POGLUT1, PRKAB2, ADH6, HERPUD1, CDR2, TMEM267, NDUFC1, SUPT16H, RPS26, MSX1, CEP85, ALDH18A1, PIP5K1B, HSPD1, P4HB, CDC6, HSPA5,
ARL6IP1, COASY, PDZK1, CDKN2AIP, CEP43, INPP5A, MAGT1, EHHADH, GMPPA, STAT3, ERLIN1, ZNF24, SCCPDH, RNF220, MBIP, NPC1L1, NPC1, HELZ, SOAT1, RDH14, MCM3, RNASE7, RBM14-RBM4, TMEM135, LOC112694756,
MRPL12, KCTD3, MTPAP, TRIAP1, HEATR1, TMT1A, AUH, KRR1, CMC2, CSK, RHBG, F5, TRPC4AP, SLC46A3, ABAT, TBP, TMEM38B, BCAS3, TFG, IL6ST, PTCD3, MRPS30, ACSL3, EAPP, UNKL,
HEATR3, MPC1, EIF1AY, MAP4K4, TM9SF1, DMAC2L, NME4, FAM20B, ZBTB35, LIN7C, NISCH, SLC16A6, GRSF1, DDX3Y, ASDURF, TUBD1, BLVRA, SEH1L, PEX12, KIF14, PDE3B, SLC35H1, TMEM185B, MTMR4, KDM5D,
LANCL1, PRPSAP1, ZBTB24, UBIAD1, OSBPL9, KIF20A, LGALS3BP, EIF4E, CNPY2, GOLGA6L9, TTC38, TENT5A, CEP76, TUBG1, EIF4B, ATP7B, PPP2R3C, RIOK2, ZNF443, FKBP10, LIPC, RCOR3, MAGED1, ISCU, OXA1L,
IPO4, GOLGA1, SIGMAR1, ACTMAP, KIN, RBL2, PIEZO2, FIP1L1, ENTR1, TOR1AIP1, ZBTB39, PDLIM2, S100B, OXSM, HDAC1, PARP4, ID2, CD164, DHFR, KAT7, RPS27, ACOT2, IVD, SRSF2, HAAO,
MRPL3, URM1, AP1AR, GATA4, HNRNPR, VTN, EMC8, GSTT1, SMC5, SLC2A4RG, CHSY1, TRAM2, RETSAT, CENPN, UGGT1, MARCHF7, DAG1, ELAVL1, MUL1, MRPL46, VAPA, GGNBP2, NR1I2, ABCF3, HDLBP,
MRPS7, SEPTIN9, CASC3, IGF2, COX15, NELFB, WAC, PCK2, SNX24, RMND1, ZMYND11, ADNP2, TMX1, PABPN1, GJB1, CDCA4, C1GALT1, LRIG3, QDPR, RANBP9, PHKB, ZFR, COQ2, CLCN5, U2SURP,
NELFA, AKIRIN1, PIGG, MED23, RPRD2, PSME2, GUF1, SECISBP2L, RPS6KC1, PPP2R2A, DET1, AGR2, ZNF512B, CYP4F12, CHD1, ZBED1, MTR, PDIA5, RPL36AL, SLC2A2, IMPA2, GOLGA8A, MGA, SEC16A, TFF1,
SIAH1, RMI1, AGXT, ARFGEF2, FBXO7, USF2, CEP350, CCDC6, DDX54, PRP4K, LOC128031832, SCAMP2, CNIH1, B4GALT4, TLCD3A, IGF2BP2, TASOR2, SERPINA4, TTC28, EXTL2, GOLGA8F, FKTN, GFPT1, HOMER2, MAP3K1,
LRPPRC, USP36, CHMP4B, B2M, HSD17B7, USP14, MTO1, CFI, TUG1, POLR3D, AP5M1, DLK1, IKZF5, ENDOG, PIK3C2A, ETNK1, NFE2L2, MED13L, UQCC1, CLINT1, MPHOSPH9, TRIM26, MZT2B, KMT5B, SNX4,
FRS2, PLK1, CRTC3, HSD17B10, GALK1, CAPZB, DNAJC9, KANSL1, PPP1R8, LARP4, SEMA3B, TSTD2, NAA15, POGLUT2, SLC30A10, RPS13, XPO1, FMO5, MCCC2, BTN3A2, MSL2, CST3, SERPINF1, LPP, PRCP,
SLC22A5, SLC41A3, DCTN4, GLT8D1, SMCHD1, SCML2, LIPT1, GLDC, RETREG3, RBM39, ZNF516, UBE4A, MRPS2, APLP2, CARHSP1, ZNF189, DBF4, FLVCR2, YME1L1, BCL7B, RGN, FBXL4, RBBP4, CDKN1B, USP6,
RBM25, XPO7, PNPO, MAPK1IP1L, PDHB, GK, FLT3, BRD2, SERINC1, SERBP1, ASXL1, UNG, NDUFB1, NAE1, TTF2, FCGRT, ALDH4A1, CDC73, FAM168A, RBFA, FER, DHCR24, IARS2, CDK6, HACD1,
TTC31, DAAM1, TIMM13, PPFIA1, SFPQ, HSP90B1, CLOCK, SMARCA1, SNAPC1, ACTG1, GAMT, LCMT2, USP7, TMEM214, TRMT11, TMEM260, NLGN4Y, ADO, NDUFA1, PTPN2, SLC25A40, TLE1, CTDSP1, PAH, SHCBP1,
TXNDC5, ATAD2B, SLC39A14, ATAD2, FADD, TBC1D9, LASP1, FBXO5, DMAC2, USP48, CAPNS1, GCH1, PCF11, WDR12, CCDC85C, ZNF428, WDR82, SORD, RFX7, WDR43, PCMTD2, AIMP1, LGR4, RTRAF, NDUFV2,
MRPL23, PCM1, TIA1, SEC61B, ALG9, EHBP1, HDDC2, SUB1, SRSF1, TYR, HADHA, TMEM97, PFAS, MOAP1, VDAC1, UBFD1, AGA, ATP1B1, GPHN, LUC7L3, SECISBP2, DDHD2, CASZ1, POLG2, SETD1A,
LAX1, THOC2, SDR39U1, HNRNPD, PRRC1, PGM3, SLC22A3, SOBP, MCM5, SMARCD2, PDF, MFHAS1, TMEM131, FAM110A, SKIC3, ALAD, DLGAP5, STK4, IDI1, ABCC6, GRB14, NUP54, RPL27A, PHGDH, UBE2N,
SLC27A5, CACNB2, AGPAT5, MTIF2, PRPSAP2, SLC47A1, RPS3A, KAT6B, ASF1B, DCPH1, TGOLN2, ANKRA2, THUMPD1, TOX3, MARF1, DOLK, PSMG2, TMEM106B, LMAN1, SETD6, GLG1, GPM6B, RIOX2, CDK4, NUP43,
BICD2, CA5A, NR1D2, PAIP1, HSPE1, ZWILCH, PDE8A, GRB2, RNF144A, EMC1, SRSF9, NFKBIA, CHMP7, TXLNA, OGFOD1, SRSF10, NUP98, REV1, GINS2, PAICS, HADHB, SUZ12, VWA8, FN3KRP, SH3D19,
GGH, HNRNPF, DIAPH1, JUND, VCPKMT, RBBP7, CCDC59, DECR1, SLC35D2, TKFC, ESF1, ACADSB, MRPL39, TTI1, TIMM10B, SPG11, KIF1B, DHRS4, HPR, NSMF, FAM193A, MKS1, PYGL, SRRM1, UQCRC2,
SOCS6, TRIM28, ACOX2, TM9SF2, ASCC3, MAGED2, MTHFD1, UXT, UGCG, SBNO1, MRPL19, RPS27L, ADGRG6, HOMER1, HIBCH, HNRNPK, ATP5MC1, PLEKHB1, COPB1, PIGH, MCM9, SEC23IP, CTCF, ITCH, NUS1,
NCAPH, SLC7A6, CLPB, EMID1, MYC, NUP160, GTPBP6, DPH2, GRID1, HNRNPA2B1, PMP2, HADH, RPL37, COBL, CRYL1, ABCA5, CCS, TMEM33, PGM1, E2F6, PBK, ERH, RPL30, MAPK6, DECR2,
FBXO2, CABIN1, UGT2B28, AKR7A3, PPIG, MEX3C, KANK2, ABHD2, CYP51A1, CDKN3, DDX19A, BLMH, EDF1, SETD1B, WDR59, CDIPT, RPL11, NELFCD, SLC35D1, PPP4R3A, LRPAP1, ERI2, UQCRH, CYB5A, TBC1D5,
HP1BP3, ATP5F1A, LRBA, TCERG1, P3H1, LOC124907090, PPIA, SMN2, MIS12, RBBP6, CMTR1, HSD17B12, RAB17, CNOT7, DVL3, HNRNPA3, LOC128125822, TTR, FNBP4, RPL39, R3HCC1, ABCB4, DEXI, MOCS2, CNOT1,
AIMP2, KPNA3, KHNYN, MED13, TENT2, GEMIN2, DUS1L, SIRAL2, NUP133, PDSS2, ORC6, SETD3, NAT10, MSRB1, CERS6, ANKRD40, RPS12, PEX11B, EIF4A3, EPM2AIP1, TOM1L1, OGFOD3, MAZ, SRSF3, FCHSD2,
UBE2G2, EVL, RBM6, TSPYL4, NUDT18, PURA, ISOC1, ROCK2, HSF2, CGGBP1, TRIM37, CES1, RPS10, PRMT5, RPIA, SMAD5, PALS1, MLANA, NEDD8, DENND5A, HLA-A, RMND5A, CREBZF, SACS, LIN7A,
SORL1, VWA1, PDXDC1, ALDH9A1, MLC1, APOOL, PSMA3, NCBP2, LIME1, CCT3, ACIN1, ASH2L, ZFYVE16, ABITRAM, CENPA, ITGAL, SMARCA5, G3BP2, ZNF587, SRPRB, CAPRIN1, RBM12, LPIN2, NAA35, DXO,
LARS1, REST, DDOST, VPS54, KRABD4, TBCB, SLC31A1, COA4, RPS2, SF3B1, PCYOX1, CNOT9, C8A, CRY1, FPGS, ZNF12, PPP6C, UBXN8, EIF4G1, MID1IP1, DCAF11, ZC3H7A, SNRNP25, PRKAR1A, SUCLG2
